# CPC006 PC3 6H-amiodarone hydrochloride-10.0

Organism: Homo sapiens
Source: Enrichr library LINCS L1000 Chem Pert
Set type: genes differentially expressed after treatment with a drug or compound
Resource: https://clue.io/

Up-regulated or higher (23):
PHKB, ADH5, IGHM, NOS3, AAK1, DNTTIP2, PTPRF, LLPH, CLDN7, APOE, CTBP2, SMYD3, HNRNPH2, CRY2, SDHB, HSPH1, AURKA, PKLR, IL16, EIF4B, ITPR1, ATP6V0A2, NALF2

Down-regulated or lower (12):
ANK2, BCAT2, C11orf71, CAPNS1, CD27, CDC42BPA, CEP68, CYP4B1, FGA, MIA2, ZSCAN18, ZSCAN2
